Organism: Homo sapiens
Source: Enrichr library LINCS L1000 Chem Pert
Set type: genes differentially expressed after treatment with a drug or compound
Resource: https://clue.io/

Up-regulated or higher (42):
C1orf35, KCTD12, GUCY1A1, AIMP2, SLC14A2, COL2A1, DECR2, SH3BP5, PNP, DTNA, CYP51A1, ANGEL2, CLEC7A, MEIS3P1, ADCK2, LMO4, PON1, TAF1A, ADAM17, ARHGAP25, EPOR, CDK10, MAP2K6, ZNF355P, GFAP,
BTD, NSUN5P1, PIGF, TMT1A, BRAP, CCND2, COX7C, ECEL1, APBA1, ARHGAP32, MTCL2, SLC26A1, ASAP2, CETN3, EIF5A, CILP, LAMB4

Down-regulated or lower (78):
AKR1C1, ALDH3B1, EBP, MNAT1, GUF1, CHEK2, CALCRL, CLTC, FLT1, TOPBP1, DHX9, ACTB, LSR, IQGAP1, CHKB, CNOT4, C11orf71, GABRB3, TM9SF3, HNRNPH2, HSPH1, CLDN11, HK2, BAHD1, CES3,
CDC42EP1, PGGHG, BABAM2, ABCG1, ATP9A, BAZ2A, FAM184A, ARID3B, MYL9, CD6, ADAMTS7, CDKN1A, TMEM109, KLF9, ATP2A3, FMO2, P2RY13, C6orf15, CD7, BSPRY, DUSP3, CD3G, AGL, LARP1, CAPRIN1,
LAGE3, CTRL, TRAPPC6A, ZNF586, CCDC59, CENPM, MOG, ANXA3, ATN1, CASP10, SYPL1, CALU, IL1R1, B3GALT1, BLK, PRCP, B4GALT3, CDK4, CAPNS1, CCDC15, CD93, LBR, FOLH1, POP4, AKAP13,
CENPN, AMD1, FLNA

Gene list: CPC019 MCF7 24H-BRD-K38340366-10.0
